Organism: Homo sapiens
Source: Enrichr library Aging Perturbations from GEO
Set type: genes differentially expressed between older and younger samples
Resource: http://www.ncbi.nlm.nih.gov/geo/

Up-regulated or higher (230):
JUNB, CTSW, PTPRCAP, RNA28S5, RPL31, SOCS1, LY6E, RPL13AP3, WASHC1, RPS10, UBALD2, RPS12, ZNF683, ABHD14A, CCL5, HLA-DRB5, HLA-C, EFHD2, BHLHE40, EGR1, CCDC167, PRR5L, TMC6, EIF1AY, EEF1G,
KRT72, HDAC11, GNLY, SEPTIN1, TNFAIP3, C1orf21, F2R, ADRB2, PEBP1, LAG3, TTTY15, CALHM1, MCOLN2, ENC1, GBP5, OSER1, SERPINB6, CCL4L1, HOPX, KLRG1, TRIR, RPS26, PRSS23, HLA-B, FAM117A,
TEX30, RANBP9, LITAF, MDGA1, LOC729603, FBXO32, CLK1, STAT4, CRIPAK, PTGDR, TINF2, NAXE, FGFBP2, RPS11, CLDND2, DNAJC15, FCRL6, RPL14, PAM, IL18RAP, EXOSC9, SOX13, CCL3L3, RPS4Y1, PFN1,
IL32, PLEKHN1, ASCL2, TUBA4A, EGR2, DYNLRB2, CD37, PDZD4, HLA-DRB1, HLA-F, DUSP8, ZKSCAN2, USP9Y, ADAM7, TP53I13, HMGN2, HDHD3, KLF6, H2AC20, CST7, ZHX2, KLRD1, HLA-H, KDM5D, RPS20,
NME4, CD99, KCNT1, RNF126, FAM170B, RPS4Y2, PNPLA2, CIRSR, RPL26, IL10RA, PDSS2, RPL18, RN7SL1, RPS26P11, ARHGDIA, NSG2, GPS2, SLC20A1, ZFP36, PBX4, HECA, ADGRG1, HLA-G, APOBEC3H, H2AJ,
RPLP1, NKG7, KRTAP10-11, CTLA4, DPYSL4, CXCR4, IFNG, SNRNP35, PROK2, EIF1B, RPL13AP6, RPS2, TGFBR3, RPL4, CD8A, RPS6, EOMES, FRMPD3, APOBEC3G, GZMA, PMAIP1, LRRC8C, DUSP2, GZMB, CD48,
PRF1, SBDS, STOM, IRF1, TTC38, CCL3, CD3E, RPS27A, CENATAC, SH3BGRL3, WNT10B, IGFLR1, TNF, MYOM2, TARP, B2M, GZMK, RPS14, TXNIP, CFL1, RPS19, HNRNPA1P33, RPL7A, HNRNPA1P10, HOXB2,
LOC93622, NFKBIA, GBA1LP, KLRF1, AHSA2P, SNORD36A, QTRT1, HNRNPA3P1, TERF2IP, CHPT1, SUN2, EXOC8, MIAT, GFI1, SLIT2, GPSM3, RPL5, SCGB3A1, RHOC, CBR3, TMEM238, LOC613037, RPL35, ARL4C, HLA-E,
CHCHD2, RPL7, LAIR2, GZMM, CXCR3, TSPAN32, LGALS3BP, LYAR, RPLP2, H2AC18, EEF1A1, ADGRG5, RPL13AP20, CRELD2, IRF9, SYT11, NFS1, EIF1, IL2RB, BIN2, RACK1, GZMH, RPL13A, FAAP24, S1PR5,
TTC16, IGFBP3, RPS3A, JUN, MNAT1

Down-regulated or lower (370):
EPB41L3, IGSF6, TKT, ADM, CCR4, ERGIC2, SIGLEC10, RASA2, DCP2, PPT1, BIRC3, HBEGF, CD14, TYROBP, CYBRD1, ATP6V0A1, CYP27A1, ALDH2, UBASH3B, TLR8, UGGT1, PLAUR, RBAK, GCA, ENOPH1,
NREP, GPR18, FAM117B, ADAP2, SIRPB1, CUEDC1, SPIN1, CAT, TLK1, DCAF7, BCLAF1, ACTN1, SP100, SPATA13, XRN2, TOP2A, TRIB1, MGST2, KYNU, NAPSA, CNIH4, LGALS2, NXPE3, AP1S2, HK3,
SLC35A1, BTK, ALDH1A1, PCYOX1, ZC2HC1A, TMEM158, ASGR1, DBH, CHST13, GPA33, CAPZA2, CDCA7L, PUS7, C3AR1, KCTD12, ZSWIM6, PTGR3, PLXDC2, PIK3AP1, SIRPA, CBX5, ABCA1, TGFBI, FPR1, TNS3,
RXRA, RYBP, ARMCX2, HHEX, SFMBT2, ZNF502, ITGB3BP, NOG, RALBP1, E2F2, CSF3R, LTBR, HSD17B4, ARAP3, KBTBD11, SELPLG, SEPHS2, LRP3, MED20, TST, ATF6, LRMDA, ARLN, SNORD13, SEC62,
GNG8, OSCAR, NUAK2, UHMK1, RPAP2, NDUFA3, PUDP, DOCK8, IL6ST, TXNDC17, MCMBP, YBX3, IRAK3, S1PR3, SHTN1, FES, CLEC12A, LILRA5, NT5C2, VPS35, SSH1, PLA2G7, RNF144A, LYN, KLHL15,
GRB2, S100A12, CXCL8, DAAM1, DDX17, NEU4, ACO1, AGTPBP1, CD33, TBXAS1, NFAT5, SLC16A3, TBC1D9, RPL28, TBC1D23, OXR1, PRAM1, RRP12, PRDX3, BEX3, RALA, TYW3, IRF8, LILRA2, ZRANB1,
FLNB, TRIM52, ZNF641, TGFBRAP1, GPR160, H4C1, LAMP2, CYP4V2, CST3, SLC11A1, IER3, ARL17A, UBN2, GASK1B, MNDA, SLC25A13, MTMR11, CNN3, RAB31, GCC2, WASHC2A, ACADM, MCEMP1, VCAN, DEFA1,
FAF2, SERPINE2, PADI4, DDX6, CYSLTR1, NUP62CL, BAGE3, NAPSB, ZNF679, EMP1, WDR11, LAPTM4B, CWC25, HPGD, KRCC1, C5AR1, NUFIP2, RAB10, SLC43A2, VPS13C, TIPE1, MYH10, CYP1B1, SNORD46, EMILIN2,
STXBP3, LILRA3, ZNF559, SAMHD1, CD36, ZNF91, NLRP3, CD248, CREBBP, LY96, PRPF6, ARMCX5, FCER1G, ATRX, ERO1A, SIRAL2, RBP7, CDK11A, MEF2A, CHST15, PCSK5, CLEC4A, FCER1A, BAGE5, SDCBP,
RAB32, LRRN3, PGD, SWAP70, MS4A7, MAFB, GMCL1, ZFHX3, SCIMP, NINJ2, APOBEC3A, SYK, TPGS2, TSPAN18, SEPTIN6, SLC25A36, ZBTB10, ARID4B, LRRC25, SMCO4, M6PR, AIF1, MXD1, CSF1R, RHOQ,
IMPA2, ST13, ITPRIP, IL6R, STYXL1, ZNF467, SULF2, SNRPD3, PAPOLA, NPL, S100A8, PYGL, XYLT1, INTS8, CRISPLD2, MS4A6A, GTF2IP1, CTNNA1, TIAM1, AUTS2, ZMIZ1, SLC15A3, MARCKSL1, NAAA, PAPSS1,
EMC1, HAVCR2, CD302, MFSD1, PID1, CPED1, SLFN5, HLA-DMB, H2AC6, MSRB1, GNAI3, IL13RA1, LY86, PRPSAP1, FOLR3, TAOK1, GAPT, NFE2, CHURC1, CD163, CD300LF, MCM4, TMX1, TMEM154, PPP1R2C,
HNRNPR, NUP214, CYBB, FGL2, SESTD1, PLBD1, TPM4, XIST, UBE2H, CXXC5, GNL3L, HES4, MPEG1, USP10, DNAJB14, HCK, IL17RA, MARCKS, GPCPD1, CD3G, OSBPL8, SCARNA9, UBE2E2, CEP120, OLIG1,
S100A9, CXorf38, PHACTR2, CERT1, AQP9, ACER3, SSR1, COQ2, ZNF813, FBLN5, VPS37C, ZKSCAN1, HELZ2, MTARC1, TIMP2, HSD17B12, PTPRC, SCPEP1, PLEKHA1, RNASE6, TBC1D2, THBS1, CD93, TNFRSF10A, GPAT3,
PIP4P2, CPVL, PFKFB4, NR2C2, ZNF480, TLR1, CCZ1B, ST6GALNAC1, IL16, RBM12B, PECAM1, GVINP1, SNX4, AMD1, CD300C, RESF1, PLCG2, SRFBP1, IKZF3, DBNDD1

Set: Human CD4+Tlyphocytes 29 years vs 72 years GSE62373 aging:175
Study: GSE62373
